Organism: Homo sapiens
Source: Enrichr library Table Mining of CRISPR Studies
Set type: hits from tables of published CRISPR screens

Genes (13):
- APOA1 (apolipoprotein A1)
- BACE1 (beta-secretase 1)
- CDKN2B (cyclin dependent kinase inhibitor 2B)
- GABBR2 (gamma-aminobutyric acid type B receptor subunit 2)
- HBA2 (hemoglobin subunit alpha 2)
- HOXC11 (homeobox C11)
- KCNQ1 (potassium voltage-gated channel subfamily Q member 1)
- MORC2 (MORC family CW-type zinc finger 2)
- PTENP1 (phosphatase and tensin homolog pseudogene 1)
- UBE3A (ubiquitin protein ligase E3A)
- UXT (ubiquitously expressed prefoldin like chaperone)
- ZEB2 (zinc finger E-box binding homeobox 2)
- ZNFX1 (zinc finger NFX1-type containing 1)

Gene list: Antisense natural mentioned action mechanisms, PMC5838512 (Table1)
Study: PMC5838512
